Gene list: LJP005 SKBR3 24H-BYL719-10
Species: Homo sapiens
Database: Enrichr library LINCS L1000 Chem Pert
Set type: genes differentially expressed after treatment with a drug or compound
Resource: https://clue.io/

Up-regulated or higher (74):
MXRA5, REXO2, PCK1, ERBB3, JUP, PDCD4, APOE, IFITM1, QPRT, HSD11B2, TPD52, CAMK2N1, RGS1, DEPTOR, EXPH5, FZD7, CST1, BNIP3L, FXYD3, RGS10, S100P, NBPF10, HBP1, NPIPB3, SATB2,
IQGAP1, SOD2, NFATC4, PCMTD2, ERBB2, HES1, MYO6, TSC22D3, TBL1X, VEGFA, GALNT6, CXCL14, LIMK2, SPDEF, ATP9A, ELAPOR1, GREM1, RETREG1, KLHDC2, SAT1, WDR45, MMP9, MAP7, GSN, MAN1A1,
MPPED2, HSP90B1, GUSBP3, PERP, SECISBP2L, SCAMP1, LXN, DST, SMPDL3A, H2AC6, DDIT4, GBE1, GALNT12, ANKRA2, CDC42BPA, ABCG1, LYPLA1, HADHA, UBXN4, MT1F, ZKSCAN1, GNPTAB, ELF3, DNAJC12

Down-regulated or lower (70):
- ANXA2 (annexin A2)
- ATAD2 (ATPase family AAA domain containing 2)
- ATF5 (activating transcription factor 5)
- AURKA (aurora kinase A)
- BIRC5 (baculoviral IAP repeat containing 5)
- CCNA2 (cyclin A2)
- CCND1 (cyclin D1)
- CCND3 (cyclin D3)
- CDC20 (cell division cycle 20)
- CDC42 (cell division cycle 42)
- CDC6 (cell division cycle 6)
- CDCA3 (cell division cycle associated 3)
- CDK1 (cyclin dependent kinase 1)
- CDKN3 (cyclin dependent kinase inhibitor 3)
- CENPA (centromere protein A)
- CYP1B1 (cytochrome P450 family 1 subfamily B member 1)
- DDX39A (DExD-box helicase 39A)
- DLGAP5 (DLG associated protein 5)
- EZH2 (enhancer of zeste 2 polycomb repressive complex 2 subunit)
- FABP7 (fatty acid binding protein 7)
- FADS1 (fatty acid desaturase 1)
- FKBP11 (FKBP prolyl isomerase 11)
- GLIPR1 (GLI pathogenesis related 1)
- GPX3 (glutathione peroxidase 3)
- GTSE1 (G2 and S-phase expressed 1)
- HMGCS1 (3-hydroxy-3-methylglutaryl-CoA synthase 1)
- HOXC6 (homeobox C6)
- HSPH1 (heat shock protein family H (Hsp110) member 1)
- ID1 (inhibitor of DNA binding 1)
- IGL (immunoglobulin lambda locus)
- JPT1 (Jupiter microtubule associated homolog 1)
- KIF18B (kinesin family member 18B)
- KIF20A (kinesin family member 20A)
- KIF4A (kinesin family member 4A)
- LARP1 (La ribonucleoprotein 1, translational regulator)
- LBR (lamin B receptor)
- LIMCH1 (LIM and calponin homology domains 1)
- MELK (maternal embryonic leucine zipper kinase)
- MKI67 (marker of proliferation Ki-67)
- MYBL2 (MYB proto-oncogene like 2)
- NCAPG (non-SMC condensin I complex subunit G)
- NEFL (neurofilament light chain)
- P3H2 (prolyl 3-hydroxylase 2)
- PARP2 (poly(ADP-ribose) polymerase 2)
- PBK (PDZ binding kinase)
- PLK1 (polo like kinase 1)
- PNP (purine nucleoside phosphorylase)
- RFC2 (replication factor C subunit 2)
- RNASEH2A (ribonuclease H2 subunit A)
- RRM2 (ribonucleotide reductase regulatory subunit M2)
- S100A7 (S100 calcium binding protein A7)
- SERPINA1 (serpin family A member 1)
- SHCBP1 (SHC binding and spindle associated 1)
- SNRNP25 (small nuclear ribonucleoprotein U11/U12 subunit 25)
- SPP1 (secreted phosphoprotein 1)
- SRM (spermidine synthase)
- SRSF6 (serine and arginine rich splicing factor 6)
- SRSF7 (serine and arginine rich splicing factor 7)
- STUB1 (STIP1 homology and U-box containing protein 1)
- TACC3 (transforming acidic coiled-coil containing protein 3)
- TLR4 (toll like receptor 4)
- TMEM97 (transmembrane protein 97)
- TPM1 (tropomyosin 1)
- TPX2 (TPX2 microtubule nucleation factor)
- TUBA4A (tubulin alpha 4a)
- TUBB2A (tubulin beta 2A class IIa)
- TUBB3 (tubulin beta 3 class III)
- TUBB4B (tubulin beta 4B class IVb)
- UBE2S (ubiquitin conjugating enzyme E2 S)
- YKT6 (YKT6 vesicular SNARE protein)
